Gene set: CPC005 MCF7 6H-dihydrexidine hydrochloride-10.0
Species: Homo sapiens
Database: Enrichr library LINCS L1000 Chem Pert
Set type: genes differentially expressed after treatment with a drug or compound
Resource: https://clue.io/

Up-regulated or higher (9):
- CHD3 (chromodomain helicase DNA binding protein 3)
- TNFAIP8 (TNF alpha induced protein 8)
- ACAA1 (acetyl-CoA acyltransferase 1)
- OXA1L (OXA1L mitochondrial inner membrane insertase)
- ENPP1 (ectonucleotide pyrophosphatase/phosphodiesterase 1)
- LIMCH1 (LIM and calponin homology domains 1)
- METTL4 (methyltransferase 4, N6-adenosine)
- KDM3A (lysine demethylase 3A)
- RPAP1 (RNA polymerase II associated protein 1)

Down-regulated or lower (10):
- ALDH3B1 (aldehyde dehydrogenase 3 family member B1)
- ALDH7A1 (aldehyde dehydrogenase 7 family member A1)
- ARPP19 (cAMP regulated phosphoprotein 19)
- CACNB2 (calcium voltage-gated channel auxiliary subunit beta 2)
- CAT (catalase)
- DMWD (DM1 locus, WD repeat containing)
- FTSJ1 (FtsJ RNA 2'-O-methyltransferase 1)
- KRIT1 (KRIT1 ankyrin repeat containing)
- PCLAF (PCNA clamp associated factor)
- STAMBP (STAM binding protein)
